BB-84-DG64_0.1uM
Homo sapiens, Harmonizome dataset NIBR DRUG-seq U2OS MoA Box Gene Expression Profiles

Dose=0.1uM (Novartis)

Set type: drug perturbation
Association: gene-drug perturbation associations by differential expression of gene following drug perturbation
Measurement: gene expression by RNA-seq

Increased expression (78):
RPSA, RPS15, RPS27, RPL18A, RPS29, MYL12B, MLF2, RPL38, ROMO1, UQCR10, LAMTOR4, C19orf33, RPS19, RPL37A, TBCB, MZT2B, RPL18, RPS21, NDUFA9, COX6B1, RPL28, ALKBH7, COX8A, COMMD4, LAMTOR1,
POLR2L, RBM8A, NHP2, EIF6, VPS28, RPL35A, OST4, TIMP1, RPS14, UBB, RPL41, FAU, NDUFA3, MRPS34, FAAP20, KRT17, NDUFA13, RPL39, UQCR11, SNRPB, MVP, PRDX5, NDUFB10, PSMB6, TIMM17B,
ATP5F1E, COX5B, KPNA2, HDGF, HSPA4, IMP4, MZT2A, CISD3, PTGES3L-AARSD1, UQCRFS1, POLR2F, BLVRB, APEH, ECHS1, PHPT1, RPS27L, VTA1, RPS3, EDF1, SNRPD2, MTLN, RABAC1, PPIL1, S100A2, UQCC3,
NDUFAF8, RPL8, MRPL14

Decreased expression (18):
- MAGED1 (MAGE family member D1)
- RPL11 (ribosomal protein L11)
- TBC1D13 (TBC1 domain family member 13)
- UBAP2 (ubiquitin associated protein 2)
- MCM3 (minichromosome maintenance complex component 3)
- RXYLT1 (ribitol xylosyltransferase 1)
- JDP2 (Jun dimerization protein 2)
- RBFA (ribosome binding factor A)
- TMSB4X (thymosin beta 4 X-linked)
- NFKBIA (NFKB inhibitor alpha)
- RRM2 (ribonucleotide reductase regulatory subunit M2)
- MYL6 (myosin light chain 6)
- VAMP2 (vesicle associated membrane protein 2)
- KPNB1 (karyopherin subunit beta 1)
- TOR1B (torsin family 1 member B)
- SF1 (splicing factor 1)
- PRRC2B (proline rich coiled-coil 2B)
- PPM1G (protein phosphatase, Mg2+/Mn2+ dependent 1G)
